Gene list: CPC014 PC3 24H-BRD-U86922168-10.0
Species: Homo sapiens
Database: Enrichr library LINCS L1000 Chem Pert
Set type: genes differentially expressed after treatment with a drug or compound
Resource: https://clue.io/

Up-regulated or higher (87):
ANKEF1, GZMA, LSM14A, AMDHD2, NOS3, TBC1D31, FGA, NPC1, PRCP, TERF2, ITCH, BEX4, TGM2, CCL25, ITGB5, CACNG5, SMC1A, ABCA6, KCNMA1, PAX4, TBC1D1, APOE, ANP32A, EDEM3, SKP1,
GNL3L, ABCA4, CBS, DDX17, PEG3, CEBPD, ATP2B1, UGT8, RAE1, CCNA2, NPR2, NR0B2, TAOK1, NPM1, NR0B1, UBQLN2, HNF4G, PUM3, RASA1, DPT, SYNGR3, GLO1, URI1, FBXO9, ARHGEF3,
ALDH1L1, SMNDC1, CCDC59, C11orf71, LLPH, ANXA4, APBB1, MRPL19, CXCR5, CCDC6, PPP1CC, CEP76, APOF, CACNB2, CACNA1D, CARMIL1, ACTG1, IL16, ABCA5, NOX4, IPO7, ALDH3A2, ASMTL-AS1, KAT8, CELF3,
PSMG1, GRB10, PTK2B, PLCE1, CPD, CALU, NUBP2, HLF, ZNF329, DAP, CACNA1I, KIF5C

Down-regulated or lower (172):
AGGF1, ADAM17, PTPRC, ABCE1, H4C4, CYP1A1, HROB, CR2, DNASE2, MPP3, POLG2, PIK3R3, CENPA, ZYX, ZC2HC1C, CDKL5, BLCAP, GABRP, PIN1, HNF4A, CASK, CENPC, ZNF589, ACSBG1, RECK,
HNRNPH2, MAPKAPK2, ARHGAP25, SACK1E, CDC14A, CLSTN1, FLAD1, ADO, DLK2, RPN1, ABCD3, CSPG4, CTSE, CCND1, ACTB, ZNF787, CAPRIN1, ATP6V0A2, CD164, TENT4A, BATF, TRIM2, GNAQ, ASS1, ZSCAN12,
SRC, SEC61A2, COX5A, SMYD3, ZNHIT3, CSGALNACT2, COL5A1, EVA1B, ZKSCAN4, GPATCH8, SNTB2, CD82, GAB2, AHCYL2, TGFBR2, RUVBL1, CDH18, AURKA, C2orf72, TEDC2, FERMT2, LYRM1, COPB2, ZNF79, FGFR3,
ARID4B, ATRX, GUCY1A2, DAXX, ATP5MG, BABAM2, CLN3, CALM1, NPRL2, DENR, FGF18, CRYBB1, CCDC81, PTK2, OXCT1, CIAPIN1, ASB8, GLP1R, HNRNPH3, LBR, NUS1P3, FOXJ3, ZNF783, DICER1, GFI1B,
PSME2, DDX19A, ZNHIT2, CD163, EPHB1, GAPDH, DNPH1, ASB4, GRN, BEGAIN, CYP2A7P1, CES3, CTSD, GNB3, EID1, BTBD7, GABBR1, DDX3X, CGREF1, PPARD, CHST3, ARL3, ABCG1, GHR, CAPN6,
DBP, RRN3, NUP133, ABCD1, CALR, ZSCAN16, CD8A, CASQ2, AP1M2, HESX1, TMEM258, DSG2, EPX, GFPT1, CDC42, FH, GPR161, FZD7, ZDHHC6, CDKN1C, EML3, LSR, CEP135, KNG1, CPNE6,
ACSL5, EFNB1, CAPNS1, DPY19L2P2, KNOP1, GRIN1, ALDH9A1, KIFBP, DIRAS3, SNCA, FMO5, ZZEF1, TIMM17B, BLOC1S1, CDC16, LINC00574, CNTNAP1, EPHA4, CD47, ZNHIT6, C2CD2, CD86
